Fenofibrate_SW 900
Homo sapiens, Harmonizome dataset Tahoe Therapeutics Tahoe 100M Perturbation Atlas

Fenofibrate perturbation in SW 900 cell line (Tahoe Therapeutics)

Set type: drug perturbation
Association: gene-drug perturbation associations by differential expression of gene following drug perturbation
Measurement: gene expression by RNA-seq

Increased expression (100):
PTGS2, NAMPT, GBE1, FNDC3B, HSPA5, CANX, CXCL8, TRIO, NPM1, HSP90AB1, HSP90B1, VEGFA, SUCO, SPTBN1, PLOD2, HNRNPA2B1, CD109, RBPJ, AHR, SOD2, ZNF292, RICTOR, FAM13A, OGA, CENPF,
HIF1A, P4HA1, PTK2, RBM39, APLP2, HELZ, MAP4K4, RNF145, HNRNPU, UBR5, UBC, COPA, TPR, ARID4B, KMT2C, WAC, P4HB, GOLGA4, ITGA1, EPS8, ITGA2, MYH9, EEF1A1, HUWE1, RAB1A,
HDGF, CALR, NEK7, DHX15, TPM3, SEC23A, TM9SF3, HIVEP2, TFG, DST, KDM5B, NAP1L1, CALU, RAD21, ZC3H11A, SPAG9, TENT2, UBA6, CSDE1, LCORL, ERO1A, CADM1, WDR45B, ANKRD11, MCTP2,
RB1CC1, PPFIBP1, FAT1, HILPDA, NUP58, PTPN14, PRRC2C, SEC31A, ACBD3, ENO1, ANLN, PPP1R15A, CDC73, BIRC6, NRIP1, YME1L1, KMT2E, ETNK1, IRAK3, EYA1, AFDN, PDIA6, KDM3A, PRELID2, PCBP2

Decreased expression (100):
- GAPDH (glyceraldehyde-3-phosphate dehydrogenase)
- FN1 (fibronectin 1)
- NRG1 (neuregulin 1)
- MT2A (metallothionein 2A)
- TMSB10 (thymosin beta 10)
- HLA-B (major histocompatibility complex, class I, B)
- FTL (ferritin light chain)
- NTN4 (netrin 4)
- CYP1B1 (cytochrome P450 family 1 subfamily B member 1)
- SOX4 (SRY-box transcription factor 4)
- HMGA2 (high mobility group AT-hook 2)
- RPL35A (ribosomal protein L35a)
- VCL (vinculin)
- TMEM156 (transmembrane protein 156)
- PLCB1 (phospholipase C beta 1)
- LOC102724023 (glutamine amidotransferase class 1 domain containing 3B)
- IFI27 (interferon alpha inducible protein 27)
- EGR1 (early growth response 1)
- NDRG1 (N-myc downstream regulated 1)
- SYT1 (synaptotagmin 1)
- S100A6 (S100 calcium binding protein A6)
- PALLD (palladin, cytoskeletal associated protein)
- RPL36 (ribosomal protein L36)
- TPT1 (tumor protein, translationally-controlled 1)
- RPS21 (ribosomal protein S21)
- RPS19 (ribosomal protein S19)
- KCNQ5 (potassium voltage-gated channel subfamily Q member 5)
- IFI6 (interferon alpha inducible protein 6)
- PITPNC1 (phosphatidylinositol transfer protein cytoplasmic 1)
- ACTG1 (actin gamma 1)
- CTSD (cathepsin D)
- EXT1 (exostosin glycosyltransferase 1)
- RPLP1 (ribosomal protein lateral stalk subunit P1)
- GLIS3 (GLIS family zinc finger 3)
- FHL2 (four and a half LIM domains 2)
- RPLP2 (ribosomal protein lateral stalk subunit P2)
- VIM (vimentin)
- TSHZ2 (teashirt zinc finger homeobox 2)
- RPL34 (ribosomal protein L34)
- TENM4 (teneurin transmembrane protein 4)
- RPS29 (ribosomal protein S29)
- RPL28 (ribosomal protein L28)
- RPL31 (ribosomal protein L31)
- MX2 (MX dynamin like GTPase 2)
- TIMP1 (TIMP metallopeptidase inhibitor 1)
- CLIP2 (CAP-Gly domain containing linker protein 2)
- ASTN2 (astrotactin 2)
- RASAL2 (RAS protein activator like 2)
- RPL36A (ribosomal protein L36a)
- RPL11 (ribosomal protein L11)
- IGFBP5 (insulin like growth factor binding protein 5)
- RPL37A (ribosomal protein L37a)
- DNAH5 (dynein axonemal heavy chain 5)
- SCD (stearoyl-CoA desaturase)
- LMNA (lamin A/C)
- HMGA1 (high mobility group AT-hook 1)
- RPS6 (ribosomal protein S6)
- SFRP1 (secreted frizzled related protein 1)
- CTSB (cathepsin B)
- S100A9 (S100 calcium binding protein A9)
- RPL38 (ribosomal protein L38)
- RPL36AL (ribosomal protein L36a like)
- RPS28 (ribosomal protein S28)
- ITGA3 (integrin subunit alpha 3)
- AHNAK2 (AHNAK nucleoprotein 2)
- RPS20 (ribosomal protein S20)
- RPL9 (ribosomal protein L9)
- RPS23 (ribosomal protein S23)
- PDLIM5 (PDZ and LIM domain 5)
- IFITM1 (interferon induced transmembrane protein 1)
- RAB31 (RAB31, member RAS oncogene family)
- CD55 (CD55 molecule (Cromer blood group))
- UQCRB (ubiquinol-cytochrome c reductase binding protein)
- TOMM7 (translocase of outer mitochondrial membrane 7)
- ADAM8 (ADAM metallopeptidase domain 8)
- TNS3 (tensin 3)
- SLIT2 (slit guidance ligand 2)
- FAU (FAU ubiquitin like and ribosomal protein S30 fusion)
- TRIM56 (tripartite motif containing 56)
- RPL19 (ribosomal protein L19)
- RPL12 (ribosomal protein L12)
- DNAH14 (dynein axonemal heavy chain 14)
- S100A10 (S100 calcium binding protein A10)
- IGFBP3 (insulin like growth factor binding protein 3)
- GLCCI1 (glucocorticoid induced 1)
- PRH1 (proline rich protein HaeIII subfamily 1)
- GUK1 (guanylate kinase 1)
- HELZ2 (helicase with zinc finger 2)
- RPL23 (ribosomal protein L23)
- CD63 (CD63 molecule)
- IGF2 (insulin like growth factor 2)
- RPLP0 (ribosomal protein lateral stalk subunit P0)
- RPS27 (ribosomal protein S27)
- RPL8 (ribosomal protein L8)
- ETV1 (ETS variant transcription factor 1)
- TPM4 (tropomyosin 4)
- UBL5 (ubiquitin like 5)
- LTBP1 (latent transforming growth factor beta binding protein 1)
- TGFB1 (transforming growth factor beta 1)
- ATP5MK (ATP synthase membrane subunit k)
